Organism: Homo sapiens
Source: Enrichr library LINCS L1000 Chem Pert
Set type: genes differentially expressed after treatment with a drug or compound
Resource: https://clue.io/

Up-regulated or higher (88):
- TRIM13 (tripartite motif containing 13)
- KDM3A (lysine demethylase 3A)
- ZNF93 (zinc finger protein 93)
- POLR1HASP (POLR1H antisense, pseudogene)
- HDAC6 (histone deacetylase 6)
- CLIP1 (CAP-Gly domain containing linker protein 1)
- FZD9 (frizzled class receptor 9)
- SERPINB3 (serpin family B member 3)
- KAZN (kazrin, periplakin interacting protein)
- CEP104 (centrosomal protein 104)
- BHLHE40 (basic helix-loop-helix family member e40)
- DOCK6 (dedicator of cytokinesis 6)
- HEMK1 (HemK methyltransferase 1, mitochondrial release factors N(5)-glutamine)
- ZNF329 (zinc finger protein 329)
- ZSCAN2 (zinc finger and SCAN domain containing 2)
- ZNF84 (zinc finger protein 84)
- ABI2 (abl interactor 2)
- NPBWR2 (neuropeptides B and W receptor 2)
- PMP22 (peripheral myelin protein 22)
- CLCNKB (chloride voltage-gated channel Kb)
- CRYGB (crystallin gamma B)
- COL1A1 (collagen type I alpha 1 chain)
- FBXO9 (F-box protein 9)
- ITGB3 (integrin subunit beta 3)
- DSG2 (desmoglein 2)
- RFX1 (regulatory factor X1)
- ZPBP (zona pellucida binding protein)
- KCNMA1 (potassium calcium-activated channel subfamily M alpha 1)
- PTK2B (protein tyrosine kinase 2 beta)
- ALG12 (ALG12 alpha-1,6-mannosyltransferase)
- NAXD (NAD(P)HX dehydratase)
- SNCA (synuclein alpha)
- CCL25 (C-C motif chemokine ligand 25)
- NR2F6 (nuclear receptor subfamily 2 group F member 6)
- NOTCH1 (notch receptor 1)
- DCAF11 (DDB1 and CUL4 associated factor 11)
- ELAVL1 (ELAV like RNA binding protein 1)
- PNLIPRP2 (pancreatic lipase related protein 2 (gene/pseudogene))
- ADH5 (alcohol dehydrogenase 5 (class III), chi polypeptide)
- ZNRF4 (zinc and ring finger 4)
- HMGA2 (high mobility group AT-hook 2)
- KAT8 (lysine acetyltransferase 8)
- ZNHIT1 (zinc finger HIT-type containing 1)
- GYS1 (glycogen synthase 1)
- BMP3 (bone morphogenetic protein 3)
- FERMT2 (FERM domain containing kindlin 2)
- CA4 (carbonic anhydrase 4)
- FAM149B1 (family with sequence similarity 149 member B1)
- FOXC2 (forkhead box C2)
- AMDHD2 (amidohydrolase domain containing 2)
- EPS8 (EGFR pathway substrate 8, signaling adaptor)
- RGS9 (regulator of G protein signaling 9)
- AP2S1 (adaptor related protein complex 2 subunit sigma 1)
- ZRSR2 (zinc finger CCCH-type, RNA binding motif and serine/arginine rich 2)
- SQLE (squalene epoxidase)
- IGHM (immunoglobulin heavy constant mu)
- LMO4 (LIM domain only 4)
- PHKB (phosphorylase kinase regulatory subunit beta)
- DTL (denticleless E3 ubiquitin protein ligase adapter)
- MVB12B (multivesicular body subunit 12B)
- JPT2 (Jupiter microtubule associated homolog 2)
- NRF1 (nuclear respiratory factor 1)
- AFF1 (ALF transcription elongation factor 1)
- DUSP6 (dual specificity phosphatase 6)
- ZWILCH (zwilch kinetochore protein)
- ZP2 (zona pellucida glycoprotein 2)
- ZYX (zyxin)
- APEH (acylaminoacyl-peptide hydrolase)
- ZNF821 (zinc finger protein 821)
- NR3C1 (nuclear receptor subfamily 3 group C member 1)
- APOE (apolipoprotein E)
- ZNF839 (zinc finger protein 839)
- MNAT1 (MNAT1 component of CDK activating kinase)
- MARS1 (methionyl-tRNA synthetase 1)
- INVS (inversin)
- C5 (complement C5)
- CDH3 (cadherin 3)
- DPT (dermatopontin)
- RNF34 (ring finger protein 34)
- HSD17B11 (hydroxysteroid 17-beta dehydrogenase 11)
- CTF1 (cardiotrophin 1)
- UBE2C (ubiquitin conjugating enzyme E2 C)
- ADRA1A (adrenoceptor alpha 1A)
- PTMA (prothymosin alpha)
- ADCY9 (adenylate cyclase 9)
- FRY (FRY microtubule binding protein)
- FOXRED2 (FAD dependent oxidoreductase domain containing 2)
- AKAP13 (A-kinase anchoring protein 13)

Down-regulated or lower (21):
- ARHGAP28 (Rho GTPase activating protein 28)
- ASXL2 (ASXL transcriptional regulator 2)
- B4GALT7 (beta-1,4-galactosyltransferase 7)
- BGN (biglycan)
- BLVRA (biliverdin reductase A)
- CCDC25 (coiled-coil domain containing 25)
- CCL22 (C-C motif chemokine ligand 22)
- DNASE1L1 (deoxyribonuclease 1 like 1)
- DYNC1LI2 (dynein cytoplasmic 1 light intermediate chain 2)
- EVA1B (eva-1 homolog B)
- FGA (fibrinogen alpha chain)
- GMIP (GEM interacting protein)
- HNRNPH2 (heterogeneous nuclear ribonucleoprotein H2)
- KIF14 (kinesin family member 14)
- NALF2 (NALCN channel auxiliary factor 2)
- NFIL3 (nuclear factor, interleukin 3 regulated)
- PLEKHH3 (pleckstrin homology, MyTH4 and FERM domain containing H3)
- REEP4 (receptor accessory protein 4)
- SLC37A4 (solute carrier family 37 member 4)
- TAFAZZIN (tafazzin, phospholipid-lysophospholipid transacylase)
- TSPAN6 (tetraspanin 6)

Set: CPC004 HA1E 6H-terfenadine-10.0
